pivmecillinam-7312
Homo sapiens, Harmonizome dataset CMAP Signatures of Differentially Expressed Genes for Small Molecules

Set type: small molecule perturbation
Association: gene-small molecule associations by differential expression of gene following small molecule perturbation
Measurement: gene expression by microarray

Increased expression (99):
- CDK13 (cyclin dependent kinase 13)
- VARS1 (valyl-tRNA synthetase 1)
- GK (glycerol kinase)
- ZER1 (zyg-11 related cell cycle regulator)
- TUBA4B (tubulin alpha 4b)
- PLD1 (phospholipase D1)
- GRIN2B (glutamate ionotropic receptor NMDA type subunit 2B)
- PDE1C (phosphodiesterase 1C)
- PATZ1 (POZ/BTB and AT hook containing zinc finger 1)
- ABL2 (ABL proto-oncogene 2, non-receptor tyrosine kinase)
- SLC7A8 (solute carrier family 7 member 8)
- KLF4 (KLF transcription factor 4)
- PITX1 (paired like homeodomain 1)
- OAS2 (2'-5'-oligoadenylate synthetase 2)
- ST7L (suppression of tumorigenicity 7 like)
- TRMO (tRNA methyltransferase O)
- ESRRG (estrogen related receptor gamma)
- DHRS9 (dehydrogenase/reductase 9)
- FAM174B (family with sequence similarity 174 member B)
- RNF39 (ring finger protein 39)
- SPX (spexin hormone)
- RBM34 (RNA binding motif protein 34)
- EML3 (EMAP like 3)
- FN1 (fibronectin 1)
- PRF1 (perforin 1)
- APLP2 (amyloid beta precursor like protein 2)
- TAP2 (transporter 2, ATP binding cassette subfamily B member)
- CCSER2 (coiled-coil serine rich protein 2)
- MAL (mal, T cell differentiation protein (MAL blood group))
- TPM2 (tropomyosin 2)
- SYT5 (synaptotagmin 5)
- STX6 (syntaxin 6)
- PLXNC1 (plexin C1)
- ABCB9 (ATP binding cassette subfamily B member 9)
- PQBP1 (polyglutamine binding protein 1)
- BAIAP3 (BAI1 associated protein 3)
- FLJ21369
- ETV6 (ETS variant transcription factor 6)
- GRM8 (glutamate metabotropic receptor 8)
- ABCB8 (ATP binding cassette subfamily B member 8)
- TBKBP1 (TBK1 binding protein 1)
- VCAN (versican)
- LTBP2 (latent transforming growth factor beta binding protein 2)
- EPX (eosinophil peroxidase)
- GUCY1B2 (guanylate cyclase 1 soluble subunit beta 2 (pseudogene))
- GPR17 (G protein-coupled receptor 17)
- SAMD4A (sterile alpha motif domain containing 4A)
- KCNK12 (potassium two pore domain channel subfamily K member 12)
- EPHA1 (EPH receptor A1)
- SMR3A (submaxillary gland androgen regulated protein 3A)
- FUT6 (fucosyltransferase 6)
- KLF12 (KLF transcription factor 12)
- FLJ11292
- SIPA1L3 (signal induced proliferation associated 1 like 3)
- AKAP9 (A-kinase anchoring protein 9)
- GREM1 (gremlin 1, DAN family BMP antagonist)
- PHC1 (polyhomeotic homolog 1)
- BIN1 (bridging integrator 1)
- GSK3A (glycogen synthase kinase 3 alpha)
- CBL (Cbl proto-oncogene)
- LINC00574 (long independently transcribed non-coding RNA 574)
- PEX5 (peroxisomal biogenesis factor 5)
- LIMK2 (LIM domain kinase 2)
- IKZF1 (IKAROS family zinc finger 1)
- FUT3 (fucosyltransferase 3 (Lewis blood group))
- ALOX5 (arachidonate 5-lipoxygenase)
- TOP3B (DNA topoisomerase III beta)
- AGMAT (agmatinase (putative))
- IL24 (interleukin 24)
- APBB3 (amyloid beta precursor protein binding family B member 3)
- DMWD (DM1 locus, WD repeat containing)
- RRAGB (Ras related GTP binding B)
- TRAPPC14 (trafficking protein particle complex subunit 14)
- TMEM63A (transmembrane protein 63A)
- TEDC2 (tubulin epsilon and delta complex 2)
- NINJ1 (ninjurin 1)
- GSAP (gamma-secretase activating protein)
- SAPCD1 (suppressor APC domain containing 1)
- STAT2 (signal transducer and activator of transcription 2)
- CNNM2 (cyclin and CBS domain divalent metal cation transport mediator 2)
- ABCB6 (ATP binding cassette subfamily B member 6 (LAN blood group))
- PTBP3 (polypyrimidine tract binding protein 3)
- ENTPD1 (ectonucleoside triphosphate diphosphohydrolase 1)
- TNFRSF11B (TNF receptor superfamily member 11b)
- FAM184A (family with sequence similarity 184 member A)
- GOLGA2 (golgin A2)
- FGF5 (fibroblast growth factor 5)
- ITPR2 (inositol 1,4,5-trisphosphate receptor type 2)
- SCAMP5 (secretory carrier membrane protein 5)
- GLS2 (glutaminase 2)
- PVT1 (Pvt1 oncogene)
- MC2R (melanocortin 2 receptor)
- PLEKHF1 (pleckstrin homology and FYVE domain containing 1)
- AAK1 (AP2 associated kinase 1)
- LRP5L (LDL receptor related protein 5 like (pseudogene))
- TMF1 (TATA element modulatory factor 1)
- ZNF710 (zinc finger protein 710)
- RUNX1 (RUNX family transcription factor 1)
- MAP7 (microtubule associated protein 7)

Decreased expression (99):
- ABHD8 (abhydrolase domain containing 8)
- AKR1B1 (aldo-keto reductase family 1 member B)
- ANKFY1 (ankyrin repeat and FYVE domain containing 1)
- BAG4 (BAG cochaperone 4)
- BAHCC1 (BAH domain and coiled-coil containing 1)
- BCL9 (BCL9 transcription coactivator)
- BEX1 (brain expressed X-linked 1)
- BICRA (BRD4 interacting chromatin remodeling complex associated protein)
- BTD (biotinidase)
- CA5BP1 (carbonic anhydrase 5B pseudogene 1)
- CAMK1 (calcium/calmodulin dependent protein kinase I)
- CAMTA2 (calmodulin binding transcription activator 2)
- CAPN15 (calpain 15)
- CARD8 (caspase recruitment domain family member 8)
- CBX4 (chromobox 4)
- CCRL2 (C-C motif chemokine receptor like 2)
- CEP72 (centrosomal protein 72)
- CHRNB1 (cholinergic receptor nicotinic beta 1 subunit)
- CLDN15 (claudin 15)
- CRYBB2P1 (crystallin beta B2 pseudogene 1)
- CSGALNACT1 (chondroitin sulfate N-acetylgalactosaminyltransferase 1)
- CUL9 (cullin 9)
- CWF19L1 (CWF19 like cell cycle control factor 1)
- CYP17A1 (cytochrome P450 family 17 subfamily A member 1)
- CYTH2 (cytohesin 2)
- DLK1 (delta like non-canonical Notch ligand 1)
- DNAL4 (dynein axonemal light chain 4)
- EDEM2 (ER degradation enhancing alpha-mannosidase like protein 2)
- EHD3 (EH domain containing 3)
- ELOVL4 (ELOVL fatty acid elongase 4)
- ELP4 (elongator acetyltransferase complex subunit 4)
- ETNK2 (ethanolamine kinase 2)
- EYA4 (EYA transcriptional coactivator and phosphatase 4)
- FAM50B (family with sequence similarity 50 member B)
- FANCF (FA complementation group F)
- FOXC1 (forkhead box C1)
- GPRASP1 (G protein-coupled receptor associated sorting protein 1)
- GTPBP2 (GTP binding protein 2)
- H1-3 (H1.3 linker histone, cluster member)
- H2AC17 (H2A clustered histone 17)
- H3C8 (H3 clustered histone 8)
- HAUS6 (HAUS augmin like complex subunit 6)
- HDHD3 (haloacid dehalogenase like hydrolase domain containing 3)
- HINFP (histone H4 transcription factor)
- HSD3B2 (hydroxy-delta-5-steroid dehydrogenase, 3 beta- and steroid delta-isomerase 2)
- IFI6 (interferon alpha inducible protein 6)
- IFIT2 (interferon induced protein with tetratricopeptide repeats 2)
- IMPACT (impact RWD domain protein)
- INF2 (inverted formin 2)
- IREB2 (iron responsive element binding protein 2)
- KIAA0319L (KIAA0319 like)
- KLHL3 (kelch like family member 3)
- KYAT1 (kynurenine aminotransferase 1)
- LGMN (legumain)
- LNPEP (leucyl and cystinyl aminopeptidase)
- LYL1 (LYL1 basic helix-loop-helix family member)
- MAP6D1 (MAP6 domain containing 1)
- MATCAP2 (microtubule associated tyrosine carboxypeptidase 2)
- MFGE8 (milk fat globule EGF and factor V/VIII domain containing)
- MICAL1 (microtubule associated monooxygenase, calponin and LIM domain containing 1)
- MPP3 (MAGUK p55 scaffold protein 3)
- MXD3 (MAX dimerization protein 3)
- ODF2 (outer dense fiber of sperm tails 2)
- PLCB3 (phospholipase C beta 3)
- PLD2 (phospholipase D2)
- PLD3 (phospholipase D family member 3)
- PNRC1 (proline rich nuclear receptor coactivator 1)
- POTEKP (POTE ankyrin domain family member K, pseudogene)
- PRPF39 (pre-mRNA processing factor 39)
- PRR3 (proline rich 3)
- QTRT1 (queuine tRNA-ribosyltransferase catalytic subunit 1)
- RAB3A (RAB3A, member RAS oncogene family)
- RAB3IL1 (RAB3A interacting protein like 1)
- RARS1 (arginyl-tRNA synthetase 1)
- RBL1 (RB transcriptional corepressor like 1)
- RHOBTB2 (Rho related BTB domain containing 2)
- RNF121 (ring finger protein 121)
- RNF126P1 (ring finger protein 126 pseudogene 1)
- RSPH14 (radial spoke head 14 homolog)
- SERPINB8 (serpin family B member 8)
- SLC35A1 (solute carrier family 35 member A1)
- SMARCD3 (SWI/SNF related BAF chromatin remodeling complex subunit D3)
- STAR (steroidogenic acute regulatory protein)
- STARD3 (StAR related lipid transfer domain containing 3)
- SYNE2 (spectrin repeat containing nuclear envelope protein 2)
- TEP1 (telomerase associated protein 1)
- TGFBI (transforming growth factor beta induced)
- THBS3 (thrombospondin 3)
- TMEM168 (transmembrane protein 168)
- TMEM242 (transmembrane protein 242)
- TMOD3 (tropomodulin 3)
- TUBA3C (tubulin alpha 3c)
- VEZT (vezatin, adherens junctions transmembrane protein)
- ZBED1 (zinc finger BED-type containing 1)
- ZDHHC11 (zDHHC palmitoyltransferase 11)
- ZNF280D (zinc finger protein 280D)
- ZNF767P (zinc finger family member 767, pseudogene)
- ZNHIT2 (zinc finger HIT-type containing 2)
- ZSCAN26 (zinc finger and SCAN domain containing 26)
